# Mode hepatocellular frequency dysregulated action, PMC6626722 (Table1)

Organism: Homo sapiens
Source: Enrichr library Table Mining of CRISPR Studies
Set type: hits from tables of published CRISPR screens

Genes (14):
TP53, PTEN, RPS6KA3, CCND1, AXIN1, ARID2, RB1, OSTEOPONTIN, ELF3, VEGFA, ARID1A, JAK1, MYC, BAP1

Study: PMC6626722
